Set: A549 EED226 10NM 72H
Species: Homo sapiens
Database: Enrichr library Sciplex Drug Perturbation Signatures 2025
Set type: genes differentially expressed after treatment with a drug or compound
Resource: https://jaspar.elixir.no/

Up-regulated or higher (499):
DYM, MPRIP, DUSP5, PPP6R2, ADAMTS10, EML4, CYP24A1, ITGB4, FNDC3B, P4HB, ACTG1, CRIM1, PDE3A, HP1BP3, LARP1B, MUC5B, MUC13, FBN2, GKAP1, CYP20A1, TMEM156, ZFC3H1, FARP2, NEDD9, ABLIM1,
SIPA1L3, ST6GAL2, FOXO1, PMEPA1, NTN4, ZCCHC7, WWC2, NCEH1, TMEM41B, NR4A3, FN1, GPCPD1, MYH9, WDR26, SRFBP1, TMEM135, NCKAP5, RAP1GAP2, PLPP3, PTPN2, NCOA2, RPL13A, ARF4, DSCAML1, TRA2A,
ACOT9, IER3, SND1, ARHGAP42, SOX4, ZBTB20, TRAPPC10, WDR72, CASK, ZNF565, BMPR1B, RPS6, PDXK, ATP2C1, CEP83, ITFG1, TNS4, NSD1, SMOC1, TENT2, RHPN2, CCDC91, TTC28, CYP3A5, THRB,
GPRC5A, ABL1, TCF12, DNAJC1, NUP54, AGO4, TMOD3, RBMS2, SLC7A11, RMDN1, RAB2A, MGLL, NUP98, P3H4, THSD4, DKK1, TGFBI, SPTBN1, TRERF1, NUMB, TMC7, ZHX2, ARHGAP26, NR4A1, FOXN2,
KDM5B, RPS6KB1, PTK2, RSRC1, FOXJ3, HLA-DMB, DNAH14, OSBPL3, TNFAIP8, EXOC6B, SLC25A21, TJP1, PIP5K1A, SPIRE1, HM13, RALGAPA1, BRD4, TIMP2, NBEAL1, ZNF609, ESYT2, HIBCH, FGB, SEC31A, NBEA,
ALS2, YIPF5, CCAR1, CP, RHEB, LRMDA, EHBP1, CUX1, N4BP2L2, PIBF1, COL4A3, SRGAP1, ATF7IP2, B4GALT1, PRKCA, BMPR1A, CUL5, ATXN7L1, KDM2B, TANC2, PTPRM, NAV1, THUMPD2, MCU, BLVRB,
PTPRK, PECR, SYAP1, SEC23A, CRLF3, NSUN3, MAPK8, UBA6, ITCH, CCNJL, SLTM, TPM1, CNKSR3, OPHN1, RPS18, ENSA, GCNT3, PAFAH1B2, IGFBP4, PRPSAP2, TMEM165, YWHAE, LGALS12, DENR, NRF1,
ACTR2, CADM2, USP8, KCMF1, SERINC5, CDR2, CHKA, NIPA1, SFTPA2, FMN1, SP3, FGA, FBXO28, ANKIB1, SPINT2, KLF11, DENND5B, RAB3GAP1, SSH1, IPO7, ATP2A2, PHKB, MYO1D, IGFBP7, HDLBP,
NRG1, FGG, UBR3, MAP2K1, ANXA8L1, RPL18A, STAT5B, MPZ, MYO9A, KLF12, NLK, RPS16, TPM4, UBP1, PI4KA, SIL1, NBAS, FBXL20, UEVLD, R3HDM2, ARFGEF3, FAM107B, PDXDC1, FAM177A1, SERINC1,
TUT4, PLEKHA5, COPA, AUTS2, CYB5D2, PRKCSH, SLC22A3, ARID1B, PLCL2, TMTC2, NEB, RABAC1, CHD6, SPATA7, FRK, PLAUR, GALNT15, PALLD, SNAP25, STXBP5, SLC2A13, GOLGB1, NCOA6, DGKH, ATG10,
FA2H, MYO1E, TMED9, DCBLD2, THSD7A, NECTIN2, TMEM65, PACS2, MUC5AC, ARL15, ABR, SYT17, UBE2H, PDE10A, MTDH, CAMK1D, RRAS2, PPP6C, FEZ2, BAIAP2L1, MAP3K14, ENTPD5, ASL, VASP, RIN2,
SSR2, P3H2, KSR1, FOCAD, LRP1B, HMGCS1, PIKFYVE, LMCD1, MEF2D, GABARAPL1, GCFC2, MTUS1, OPA3, FOSL1, TM4SF20, BRWD1, SCAF11, MNAT1, OSBPL1A, PCDH9, PAPPA, PDE7B, GABRB3, UBE3C, NT5C2,
ERBIN, POLR2A, EXT1, TNRC6B, CSGALNACT1, WWC3, RBPMS, SPATA6L, IGF1R, NR1D2, GOLGA3, NFAT5, SPPL3, PRKD1, YWHAZ, WWP1, CYTH3, DNPEP, GALNT10, OGA, PLA2G4A, ACOT7, SEC24D, ETFA, EGR1,
ZFYVE1, WDR11, JMJD1C, TBXAS1, VSIG10, PDIA3, IGFBP3, ALCAM, DSTN, PDE8B, ZBTB35, PDK4, SLC2A3, ARID2, RAP1B, TSKU, PDSS2, EIF2AK3, TCF25, BCAS3, TACC1, MORF4L2, CDH17, AKAP12, MYADM,
LRRFIP2, PCBP2, ATXN2, DUSP16, PLSCR4, VRK2, ALPK2, RNF170, AADAC, NOSTRIN, DLGAP3, PRICKLE2, SLC35F5, ITGA3, CSTPP1, RPRD1A, OSMR, DAPK1, AVPI1, PON2, MARCHF7, RHOBTB1, TNFRSF10B, HELZ, HIP1,
DPY19L3, NCOA7, LMNB2, UCHL5, SOCS6, MECP2, SLC7A5, WWC1, RBM4, PHLDB2, KYNU, LDLRAD4, PON3, CCDC68, IFNAR2, NR6A1, MAP4, NFE2L2, SLC38A1, MESD, RIOK3, GRK5, UBE4B, CFAP44, RNF19A,
CXADR, SHPRH, YWHAQ, TECPR1, ATP5MC2, CNTNAP3B, KMT5B, TBL1X, PLD5, HECTD1, UBE2E1, INPP5K, ANKRD18A, CNTN1, SFT2D2, FBXO11, TFPI, MAML3, AGR2, WSB1, SMIM14, VCAN, RPL23, IL18, MYO5A,
KLF7, MACROD2, SH3D19, PTK2B, ASXL2, ZNF331, WDR31, CERS6, LAPTM4A, LARP4, CUL3, CCDC80, RASSF3, DTNB, DNAJB6, BCAS1, AQP3, PRKRIP1, PLCB1, PDE1C, TFCP2, KIFC3, CACNA2D1, MAP2K4, ANAPC7,
CREB3L2, PSEN1, TARBP1, GOLM2, AFAP1, TRIP4, BBS9, PRPF3, SKIL, ELF3, DOCK5, SPAG9, LGR4, CAP1, OSBPL9, TMEM245, TP63, PHLPP1, METTL15, EIF4G3, ABHD3, PLCB4, RPRD2, TRIM56, RPL8,
PCNX2, ANK3, COL4A4, CLIP2, CACNA1D, RPL23A, TXNRD1, TGFBR2, GFPT1, TRAM1, EZR, RPS6KC1, HDAC4, HPGD, ACER3, NFIA, ZNF33A, PUM1, GTF2I, CLMN, ZBTB1, MMAB, S100PBP, SPPL2A

Down-regulated or lower (500):
AARS1, ABCC1, ABCC2, ABHD12, ABTB2, ABTB3, ACACA, ACAP2, ACTN4, ADAR, ADCY8, ADD1, AFF1, AGO2, AHNAK2, AKR1B1, AKR1B10, AKR1C1, AKR1C2, AKR1C3, ALDH1A1, ALDH3A1, AMBRA1, ANAPC16, ANXA1,
ANXA2, ANXA4, AOPEP, AP2S1, ARB2A, AREG, ARHGAP11B, ARHGAP12, ARHGAP29, ARHGAP35, ARHGAP5, ARMH3, ASCC1, ASPH, ASPM, ATAD2, ATAD5, ATG7, ATP1A4, ATP5F1A, ATP6V0E1, B4GALT5, BASP1, BAZ1A, BAZ1B,
BAZ2B, BCL2L13, BFAR, BICC1, BICDL1, BLM, BMS1, BRCA1, BRI3BP, BRIP1, BTBD7, BUD23, CA12, CALD1, CALR, CANX, CAPNS1, CCNI, CCT3, CCT4, CCT5, CCT7, CD151, CD44, CD63,
CDC42BPB, CDC50A, CDK17, CDKAL1, CDS2, CENPF, CENPK, CENPP, CEP128, CEP152, CHD1, CKAP4, CLASP2, CLIP1, CLPTM1, CLTC, CLUH, CNIH1, CNNM1, CNOT1, COMMD4, COP1, CORO2A, COX5A, COX7C,
CRK, CTBP2, CTCF, CTDSPL2, CUEDC1, CYFIP1, DARS1, DBF4, DCAF7, DCP2, DDOST, DDX56, DDX6, DEGS1, DHRS3, DHX30, DHX57, DHX8, DIAPH2, DIAPH3, DIP2B, DMWD, DNAJA3, DNAJC5, DPP8,
DROSHA, DYNC1H1, ECPAS, ECT2, EDF1, EEIG1, EFNA5, EFTUD2, EIF3H, EIF3K, EIF4B, EIF4G1, EIF5, EIF5B, ELF2, ELOVL6, ENO1, ENOSF1, EP300, EPHX1, ERC1, ERC2, ERGIC1, EXOC4, FADS2,
FAF2, FAM222B, FANCI, FAT1, FBXO17, FCHSD2, FGD6, FIGN, FKBP10, FKBP2, FLNA, FLNB, FTH1, FTL, G3BP2, GAPDH, GAREM1, GARRE1, GCLC, GDNF, GIGYF2, GINS1, GMPS, GNAQ, GNB1,
GNPDA1, GPAT4, GPATCH8, GPR39, GPX2, GRB2, GRIN2D, GSPT1, GSR, GTF2F2, H3-3B, H4C3, HACD3, HECW1, HIPK2, HIPK3, HJURP, HNRNPDL, HNRNPL, HNRNPR, HNRNPU, HNRNPUL1, HS2ST1, HSF1, HSP90AA1,
HSP90AB1, HSP90B1, HSPA1A, HSPA5, HSPD1, HUWE1, ICE2, IFT81, IFT88, IGF2BP1, IGSF11, ILRUN, IMMP2L, IQGAP1, IRS2, ITFG2, ITGB5, ITSN2, JUP, KANTR, KCNT2, KDELR1, KHSRP, KIAA0319, KIF1B,
KIF2A, KIF4A, KLF5, KNOP1, KNTC1, KPNA6, KPNB1, KRT18, KRT7, KRT8, KRT81, KTN1, LDHA, LDHB, LMNA, LMTK2, LOC112694756, LRIF1, LRP10, LUC7L, LY6E, MACO1, MAD1L1, MAP1B, MAST2,
MAX, MBD4, MBD5, MBNL1, MCM7, MEIS2, MEIS3, MELK, METTL16, MFF, MGST1, MKI67, MLEC, MLLT10, MLLT3, MORC4, MPG, MRC2, MRPS27, MRTFA, MSI2, MTRFR, MUSK, MYCBP2, MYDGF,
MYOF, NAA25, NCAPD2, NCAPG2, NEMF, NFATC3, NFIB, NFX1, NIBAN2, NPLOC4, NPRL3, NQO1, NRCAM, NRDC, NRIP1, NRP1, NRP2, NSD2, NSMCE2, NSUN6, NUCKS1, NUFIP2, NUP153, NUP160, NUP93,
OGFOD1, OLA1, OSBPL10, OSGIN2, PA2G4, PAFAH1B1, PAICS, PANK2, PARD3, PARPBP, PCDHB16, PCNX1, PDE8A, PDIA4, PDS5B, PFN1, PGRMC1, PHF21A, PHF3, PHGDH, PHIP, PHLDA3, PIP4K2A, PKM, PKP4,
PLCH1, PLEC, PLEKHA6, PLSCR1, PNPT1, POLK, POLR1A, POLR2L, PPIB, PPP1R13B, PPP1R9A, PPP4R3B, PRC1, PRIM2, PRKDC, PROC, PRRC2C, PSMD1, PSMF1, PSPC1, PSPH, PTGES2, PTGR1, PTMA, PTMS,
PTP4A2, PTPN12, PTPRG, PTPRJ, QRICH1, R3HDM1, RAB10, RAD21, RAD51B, RAD9A, RANBP2, RBFOX3, RBM6, RBMS1, RCC1, RDH11, REV3L, RFX7, RNF13, RNFT2, ROBO1, ROCK2, RPL10A, RPL12, RPL7A,
RPS14, RPS19, RPS2, RPS21, RPTOR, RRP1B, RTN3, RTN4, S100A10, S100A4, S100A6, SAE1, SARS2, SCAMP3, SCARB1, SCD, SDAD1, SEPTIN10, SEPTIN6, SEPTIN9, SET, SHMT1, SHTN1, SINHCAF, SLC1A5,
SLC22A23, SLC25A2, SLC25A43, SLC2A1, SLC35F3, SLC38A10, SLC3A2, SLC4A2, SLC6A6, SLCO3A1, SMAD2, SMAD3, SMARCA2, SMARCA4, SMC3, SMURF2, SMYD3, SNRPA, SNX14, SOS1, SPACA6, SPIDR, SPTLC2, SREBF1, SRSF10,
SRSF7, ST3GAL2, STAT1, STIP1, STK24, SYT1, TAF15, TANK, TAOK1, TAPT1, TASOR2, TATDN1, TBC1D22A, TCF20, TCF7L2, TENT4B, TESC, TET3, TFAP2A, TGOLN2, TKT, TLN2, TMBIM6, TMCC1, TMEM120B,
TMEM131, TMEM44, TNS3, TOP2A, TOPBP1, TOR1AIP2, TPI1, TPT1, TPX2, TRIM37, TRNP1, TRRAP, TSC22D1, TUBB, TUBGCP5, TXN2, UBC, UBE2K, UBE2R2, UBE4A, UBL4A, UBTF, UCHL1, UGDH, URB2,
USP32, USP34, VDAC2, VEZT, VPS72, VRK1, VTI1A, WDR43, WDR62, WIPF2, WNK1, WWOX, WWTR1, XPO1, XRCC5, YARS1, ZFAND3, ZNF146, ZNF16, ZNF254, ZNF787, ZSWIM6, ZXDC, ZYG11B, ZZEF1
